Gene set: mL167
Species: Homo sapiens
Database: Harmonizome dataset DeepCoverMOA Drug Mechanisms of Action
Link: https://pubchem.ncbi.nlm.nih.gov/compound/44968231
Set type: drug perturbation
Association: gene-small molecule associations by differential expression of gene following small molecule perturbation
Measurement: protein expression by mass spectrometry

High expression (100):
- LMOD1 (leiomodin 1)
- ZNF263 (zinc finger protein 263)
- DEPTOR (DEP domain containing MTOR interacting protein)
- CLK1 (CDC like kinase 1)
- RPL26 (ribosomal protein L26)
- PDCD4 (programmed cell death 4)
- NMNAT3 (nicotinamide nucleotide adenylyltransferase 3)
- RNF4 (ring finger protein 4)
- KIAA1210 (KIAA1210)
- LRP5 (LDL receptor related protein 5)
- TTLL4 (tubulin tyrosine ligase like 4)
- ETV6 (ETS variant transcription factor 6)
- OBSL1 (obscurin like cytoskeletal adaptor 1)
- MT1X (metallothionein 1X)
- TM7SF2 (transmembrane 7 superfamily member 2)
- MSX2 (msh homeobox 2)
- KMT2B (lysine methyltransferase 2B)
- GGACT (gamma-glutamylamine cyclotransferase)
- FBXO44 (F-box protein 44)
- KCTD12 (potassium channel tetramerization domain containing 12)
- KIAA0825 (KIAA0825)
- HSPA6 (heat shock protein family A (Hsp70) member 6)
- RGN (regucalcin)
- NRBP2 (nuclear receptor binding protein 2)
- SPCS1 (signal peptidase complex subunit 1)
- SMOX (spermine oxidase)
- TBC1D31 (TBC1 domain family member 31)
- ZNF888 (zinc finger protein 888)
- C4BPA (complement component 4 binding protein alpha)
- BCOR (BCL6 corepressor)
- PPIA (peptidylprolyl isomerase A)
- PCMTD2 (protein-L-isoaspartate (D-aspartate) O-methyltransferase domain containing 2)
- PCBP3 (poly(rC) binding protein 3)
- TACSTD2 (tumor associated calcium signal transducer 2)
- NR1H2 (nuclear receptor subfamily 1 group H member 2)
- RGS12 (regulator of G protein signaling 12)
- MIIP (migration and invasion inhibitory protein)
- RPL27 (ribosomal protein L27)
- FBXL8 (F-box and leucine rich repeat protein 8)
- TMC5 (transmembrane channel like 5)
- TRAIP (TRAF interacting protein)
- PAQR7 (progestin and adipoQ receptor family member 7)
- BAG1 (BAG cochaperone 1)
- RCBTB1 (RCC1 and BTB domain containing protein 1)
- HMGB2 (high mobility group box 2)
- GRB14 (growth factor receptor bound protein 14)
- FBXL20 (F-box and leucine rich repeat protein 20)
- COA4 (cytochrome c oxidase assembly factor 4 homolog)
- SSNA1 (SS nuclear autoantigen 1)
- WDR20 (WD repeat domain 20)
- TPST2 (tyrosylprotein sulfotransferase 2)
- ELF3 (E74 like ETS transcription factor 3)
- ACTR1B (actin related protein 1B)
- RPL35A (ribosomal protein L35a)
- SYTL1 (synaptotagmin like 1)
- ISOC2 (isochorismatase domain containing 2)
- ANKRD39 (ankyrin repeat domain 39)
- GUCD1 (guanylyl cyclase domain containing 1)
- C2CD3 (C2 domain containing 3 centriole elongation regulator)
- CLK2 (CDC like kinase 2)
- TSTD2 (thiosulfate sulfurtransferase like domain containing 2)
- S100A4 (S100 calcium binding protein A4)
- BRF2 (BRF2 general transcription factor IIIB subunit)
- COQ8A (coenzyme Q8A)
- ALDOA (aldolase, fructose-bisphosphate A)
- BLOC1S5 (biogenesis of lysosomal organelles complex 1 subunit 5)
- CYP24A1 (cytochrome P450 family 24 subfamily A member 1)
- CLK4 (CDC like kinase 4)
- C6orf136 (chromosome 6 open reading frame 136)
- DYNLT2B (dynein light chain Tctex-type 2B)
- DST (dystonin)
- PLA2G4B (phospholipase A2 group IVB)
- TRIM2 (tripartite motif containing 2)
- NDUFB4 (NADH:ubiquinone oxidoreductase subunit B4)
- SMG1 (SMG1 nonsense mediated mRNA decay associated PI3K related kinase)
- RPL13A (ribosomal protein L13a)
- KIAA1191 (KIAA1191)
- APOBEC3G (apolipoprotein B mRNA editing enzyme catalytic subunit 3G)
- RPL17 (ribosomal protein L17)
- PLCD1 (phospholipase C delta 1)
- MYH4 (myosin heavy chain 4)
- RNF141 (ring finger protein 141)
- THNSL1 (threonine synthase like 1)
- H1-10 (H1.10 linker histone)
- CFL1 (cofilin 1)
- C12orf60 (chromosome 12 open reading frame 60)
- OTUD5 (OTU deubiquitinase 5)
- ANXA2 (annexin A2)
- TMEM94 (transmembrane protein 94)
- COMMD2 (COMM domain containing 2)
- H1-6 (H1.6 linker histone, cluster member)
- CUL7 (cullin 7)
- DCLRE1B (DNA cross-link repair 1B)
- CDK18 (cyclin dependent kinase 18)
- CEP57 (centrosomal protein 57)
- TMC4 (transmembrane channel like 4)
- GATA2 (GATA binding protein 2)
- GALNT4 (polypeptide N-acetylgalactosaminyltransferase 4)
- ALKBH7 (alkB homolog 7, RNA demethylase)
- APBB1 (amyloid beta precursor protein binding family B member 1)

Low expression (100):
PIP, KLHL29, CNTRL, ZG16B, CCDC91, SPTBN5, ZNF142, SYTL3, MAP3K12, TFAP2C, DDN, CCSER2, BSDC1, DEPDC7, BORCS5, CDC42EP2, CERK, FN1, PPP1R2, CEP104, PPP1R2B, DEPDC1B, MYH15, PDE2A, HGFAC,
NF1, ALS2CL, RHOBTB3, C1QTNF3, NRBF2, SDC4, KLHDC8B, RTN1, RILPL2, EPHB3, CD320, RWDD1, F3, DEPDC1, SLF2, COL14A1, CCNF, ZNF552, SYAP1, ITGAM, SEMA7A, PYGM, TNFAIP8, NABP1, TNS2,
MPV17, PLXNB1, ROR1, ABCC9, SDC1, ARHGAP23, CYP27B1, KLHL13, F13A1, HSPA12B, HAL, HSP90AB3P, RABEP1, HDDC3, ZRANB1, CHRD, TWSG1, CD58, FANCC, FAM177A1, GRHL1, CST6, COBL, PRR11, CARD10,
SPIRE2, SEMA3B, ALOXE3, CLN8, PLK1, SLC39A14, HERPUD1, ZXDB, GVINP1, SLC1A5, ZNF189, CPNE5, CPA4, PIGL, UBAP1, SCARA3, GJC1, PRKX, DUSP5, DAPK2, MCAM, DPYSL2, MRAS, ANLN, PLEKHB2
